Organism: Mus musculus (genes given as human orthologs)
Source: ChEA3 benchmark signatures
Content: genes that go down after a single transcription factor is knocked out, knocked down or overexpressed (GEO study)

Genes (153):
MACROH2A2, RPL6, PABPC1, SUB1, PTMA, MORF4L1, NDUFB11, BASP1, UBA52, GSDME, HINT1, COX6B1, SOSTDC1, ITGA6, SOX11, RPS15A, RPL27A, RPS15, ERO1A, HSP90B1, PHLDB2, DNASE1L1, NOP58, CFI, TBCA,
PRDX1, CALM2, CLU, RBM47, RALBP1, RPS11, RPS28, HNRNPA0, MORF4L2, ZSCAN26, SNRPD2, RPL34, SEM1, PDZK1, HADH, FZD4, ATP1B1, EEF1A1, RPGRIP1, PTGES3, CCT2, RPS24, TSPAN13, COL4A1, PGK1,
GAS2L3, ALKBH5, YBX1, MDH1, RPL26, RPL22L1, HSP90AB1, TMA7, INSIG1, RPL23, VDAC3, H3-3B, CYB5A, RPS27A, RPL9, LGR4, CYCS, RPL14, RPS7, ENPEP, SMC4, TFB2M, RPS29, AGO2, SEPHS2,
RAN, EMX2, SRRM2, RPS20, HSP90AA1, CTHRC1, RPL10A, RPL35A, RPL21, CALML4, CDH1, PAM, NDUFA13, SETD1B, CIC, KLHL9, RPS4X, LSM3, TCEAL9, KDELR2, ARPC2, ARGLU1, RBBP7, RPL17, SP1,
EVI5, PPWD1, PCNP, TUG1, MDH2, RBM45, MED18, UNK, HYOU1, CDKN1C, RPS14, WT1, SOD1, RP9, CCND1, COX6A1, HMGCS1, EIF3E, RPL7, ATP5PD, TMBIM6, LSM7, WTAP, PROM1, EZR,
TUBA1B, B4GALT2, DUSP18, ARHGAP24, RPL4, PSMA2, RILPL2, CHCHD2, SRSF5, DDX3Y, CTNNB1, SET, RPS25, ALDOB, TMEM52B, HNRNPAB, OAZ1, H2AZ1, NR1I4, NACA, COX7A2, SDC4, PCP4, EEF1B2, JAG1,
PDCD4, PDAP1, EGFL8

Experiment: LHX1 MUT ABLATION MOUSE GSE4230 CREEDSID GENE 775 DOWN
